Gene set: TREM2
Species: Homo sapiens
Database: Enrichr library LINCS L1000 CRISPR KO Consensus Sigs
Set type: genes differentially expressed after knockdown, knockout, mutation or overexpression of the named gene
Resource: https://maayanlab.cloud/sigcom-lincs/#/Download

Up-regulated or higher (248):
DDAH1 UBE2S NRP1 EFNB2 CSF1R HNRNPA3 ANKRD10 NSD2 SRPX KIAA0232 GNAS PMP22 PDLIM3 DLK1 SUV39H1 TMSB15A NNMT C3AR1 EPHB2 SREBF1 DACH1 BAD EGR3 NINJ2 AGAP1
SRSF6 PARP4 PTCH1 ADD1 TBC1D12 DHFR RNASE1 PUF60 MAP1B RGS1 SPRY1 C1QB CD302 LY6E OTULINL FRZB KANK2 JAM3 NID1 ABCC3 KIF20A CFH FCGBP KLHL23 MAN1C1
NID2 FABP1 VSIG4 TRIP13 HMGCS1 SYNGR3 CHN2 RAD21 AKR7A2 NR4A2 MVB12B HAMP NVL NMU MYO5C KRT20 F2R CFTR LAPTM4B PRKDC CDC20 MLF1 MOXD1 SPON1 RNF130
FCGR2A CASP10 MFAP2 BOP1 BMI1 SIGIRR LIG1 SPA17 SIDT2 SPIN1 PDGFRA LIMCH1 ZFPM2 C1QA CX3CR1 PSRC1 PCM1 PLCB3 QKI WWTR1 SPP1 GPM6A CD163 CIT CPSF1
SRPRA COL1A2 COL6A2 TNIK UCP2 ADO SLCO2B1 FASN ABCA2 GAS6 PLAT SLIT2 ZBTB20 ITM2A IGFBP1 GNA11 PLEKHB1 DGAT1 ADGRF5 MLPH GPR37 ADORA3 SLC7A11 AMIGO2 KIF13B
PRKCSH CP CYC1 TACC3 GOLPH3 S100B SLC52A2 C3 MTUS1 RAB40B PTN SLC16A3 AXL MBP NKX2-2 ANKRD11 PDZD2 NIPSNAP2 RCAN2 ECI2 SORL1 PLEKHA5 ANOS1 MS4A6A PCSK1
AGR2 SCML1 SLCO1B3 DPYSL3 TRIM28 CTBP1 A2M PLA2G2A NLGN4X PRUNE2 PSD3 ATP5ME IGF1 NUCKS1 AR USP13 AURKB RHOBTB3 LAMP5 DLG5 GPAA1 HELLS DCPS PBK OGFOD3
ADORA2B GTSE1 MTA1 COL14A1 EGR2 LGALS1 HMGB2 LRIG1 REEP1 LGR5 CCT5 CHEK2 MUC16 GPSM2 TUBA1A EEF1D KCTD12 HMGN2 RAMP1 SCRIB ASRGL1 ALDH1A2 LAMA4 SPON2 SLC4A4
SLC20A1 SARAF TM9SF3 PTP4A2 SYBU DOCK4 COL4A5 TTC12 LPAR1 PTP4A3 SNX7 CH25H HMGB3 CLCA1 NR2F1 CD99 STAB1 BCHE DEGS1 ZFHX4 CHP2 COQ2 PLEC BRD2 BHLHE41
BIN1 FOXF1 RAB20 ABCA8 IFNAR2 MXRA5 CHD4 MTDH TBXAS1 COL3A1 NAA15 RPS4Y1 SLC39A4 CNPY3 OSBPL3 SMC1A TRMT5 SCG5 SOX17 CDC45 TAC1 NAT1 ADGRG2

Down-regulated or lower (243):
ZDHHC6, PDZK1IP1, IGFBP5, FOLR1, HK2, CAST, MAP1LC3B, MS4A3, CLIC3, RIPOR2, SPRR3, DAXX, GDPD3, MT1E, TRIM22, MSMB, MPO, CXCL11, S100P, AFTPH, RNASE2, DEPP1, STATH, RFTN1, S100A14,
DNAJB9, MT1F, MS4A1, LYPD3, RNASE3, DNAJA3, CD19, PCLO, GADD45A, ELANE, PAX5, DEFA4, QPCT, SLC2A5, CCN3, POSTN, IL1RN, SERPINA1, LAMP3, IFIH1, ISG20, CLCA2, CSTA, NDRG1, SPRR1A,
KRT17, CIAO3, SLC4A1, ADIRF, S100A12, SPRR1B, ANXA3, LYZ, SUPV3L1, TP53I3, LTF, YPEL5, CTSE, LAMC2, GABRP, SLC6A14, TRIM29, DRAM1, FGG, TPD52L1, TDRD12, RHOB, MT1HL1, CD9, CTSG,
RAB21, BCL2A1, IL32, RND3, MXI1, GJA1, GM2A, BCL11A, BBOX1, WIF1, PCOLCE2, CDH3, PLSCR1, PI3, SPTBN1, CD52, MT1G, AZGP1, RAB9A, CA2, DNMT3A, KRT6B, GPRC5A, BTG1, ABHD5,
ELMO1, CEACAM1, MMP8, HSPA1A, TCL1A, SIRPA, GSTP1, PERP, CYP27B1, SLPI, ADM, RAB29, CXCL13, CEACAM8, SLC2A1, TMEM131L, SLC16A1, RPS26, SH3GLB1, PIP4K2C, SAT1, GABARAPL2, RASGRP1, TACSTD2, CXCR4,
S100A8, CXCL12, TARP, CYP1B1, KRT13, SINHCAF, STK26, CRABP2, SORBS2, PPP1R3C, DUSP5, PDE8B, FCN1, RALB, FABP4, G0S2, MMP9, S100A9, CD55, RBP4, EAF2, KRT6A, KRT14, ACP1, SPRR2B,
PHLDA1, HLA-DOB, SWAP70, CCNG2, TP63, HBD, PPL, GALNT14, KRT5, CORO1C, SERPINB5, CEMIP, DGKA, TM4SF1, PRAME, KLHL24, MAL, GRN, CHIT1, SLC6A8, CD38, RNF128, DNM1L, BMP2, CEACAM6,
VPREB3, AZU1, IGFBP6, NFE2L1, ZFP36L2, COG7, S100A7, CSTB, BLNK, CD79B, MALL, SULT1C2, STC2, ANO10, SFRP1, ABLIM1, POLG2, IFIT3, STX7, MT1X, SERPINB2, CNOT4, PRTN3, HDDC2, ALB,
CDKN1A, CRISP3, PSCA, SERPINB3, S100A2, CITED2, NCF2, CDK14, SIRT3, DIO1, LY6D, KRT15, POU2AF1, TNFRSF11B, TSPAN1, HBB, KRT16, RRAGD, TERF2, AHSP, TGIF1, DSG3, CARMIL1, RGS13, SH3YL1,
RBM34, CNN3, COCH, VSNL1, FXYD3, RHCG, MT1H, IRF6, ORM1, CD59, BEX1, SLC31A2, MREG, ANXA1, AIM2, NOP10, PKP1, IFI30
